AB-34-DD27_10uM
Homo sapiens, Harmonizome dataset NIBR DRUG-seq U2OS MoA Box Gene Expression Profiles

Dose=10uM, 3-Hydroxyflavone, DNA binder;Drugs Acting on Beta-Amyloid targeting CYP1A1, HSD17B7, HSD17B10, HSD17B2, HSD17B8, HSD17B6, HSD17B12, HSD17B11, HSD17B14, HSD17B13 (Novartis, 11349)

Link: https://pubchem.ncbi.nlm.nih.gov/compound/11349
Set type: drug perturbation
Association: gene-drug perturbation associations by differential expression of gene following drug perturbation
Measurement: gene expression by RNA-seq

Increased expression (23):
- HDAC5 (histone deacetylase 5)
- SERF2 (small EDRK-rich factor 2)
- RPS19 (ribosomal protein S19)
- RPL18A (ribosomal protein L18a)
- NUPR1 (nuclear protein 1, transcriptional regulator)
- CRYAB (crystallin alpha B)
- FES (FES proto-oncogene, tyrosine kinase)
- RPS15 (ribosomal protein S15)
- MZT2B (mitotic spindle organizing protein 2B)
- RPL28 (ribosomal protein L28)
- SUN3 (Sad1 and UNC84 domain containing 3)
- C12orf57 (chromosome 12 open reading frame 57)
- PHPT1 (phosphohistidine phosphatase 1)
- RPL15 (ribosomal protein L15)
- RPS16 (ribosomal protein S16)
- IFITM3 (interferon induced transmembrane protein 3)
- RPL35 (ribosomal protein L35)
- TMEM258 (transmembrane protein 258)
- TNNI3 (troponin I3, cardiac type)
- RPS5 (ribosomal protein S5)
- KRT17 (keratin 17)
- MRPL13 (mitochondrial ribosomal protein L13)
- RHOC (ras homolog family member C)

Decreased expression (12):
- DHRS2 (dehydrogenase/reductase 2)
- KIF20B (kinesin family member 20B)
- COTL1 (coactosin like F-actin binding protein 1)
- SRSF2 (serine and arginine rich splicing factor 2)
- LOC112694756 (uncharaterized LOC112694756)
- HSP90AB1 (heat shock protein 90 alpha family class B member 1)
- DNAJC5 (DnaJ heat shock protein family (Hsp40) member C5)
- KIAA0232 (KIAA0232)
- ELAVL1 (ELAV like RNA binding protein 1)
- ZNF302 (zinc finger protein 302)
- PRDX1 (peroxiredoxin 1)
- ACO1 (aconitase 1)
